Organism: Homo sapiens
Source: Harmonizome dataset Carcinogenome Chemical Perturbation Carcinogenicity Signatures
Set type: small molecule perturbation
Association: gene-small molecule perturbation associations by differential expression of gene following small molecule perturbation
Measurement: gene expression by L1000 assay

Increased expression (1000):
C2CD2, UBE2L6, GSTZ1, PSMB8, CCL2, IKBKE, MAGEL2, ZNF510, SLC5A5, TRPM6, LHX3, SPIB, IL19, TASL, GPR132, IQSEC3, OR1F1, VAV1, ZNF154, CACNG2, APBB1IP, SIRT4, GCNT4, BTN3A1, SLC4A5,
TRANK1, CNTRL, RNASEL, TMEM156, CHRNA10, DFFB, LY6G5C, USP21, ULBP2, P2RY10, BRINP3, CHRM2, MCPH1, GPR176, GRM2, DDX51, SCN8A, AIPL1, SAMD4B, ZCWPW1, PDE1B, SAMD9, KRT32, CACNA1E, IL25,
OR5I1, GALR2, PRH1-TAS2R14, MAP4K1, CYSLTR2, MCTP2, OR3A1, TRPV4, PODNL1, ADCYAP1R1, OSMR, PDZD7, NR5A1, APBB3, PAF1, INPP4B, KITLG, MAGIX, PROP1, SLC22A1, TCEANC2, CORO1A, FAABTP, ENGASE, PLEKHG5,
OCM2, LMX1B, P2RX3, FSHB, TSPYL2, MSI1, DEPDC5, HS3ST3B1, KRTAP2-3, CRB1, CNGA1, XRCC3, PLA2G2E, TOM1L2, COQ8B, LOC124906280, CD180, TACR3, HTR1A, WDR4, CACNA1C, ZNF225, KRI1, CCDC144A, IL1B,
ANO1, OXT, CEACAM4, FUT5, DAPP1, NCR2, NECAB2, CRHR2, REM1, SSTR1, CLDN14, HOXA2, VEZT, MAPK4, SHOX, OR1E1, LRTM1, MYH15, PRICKLE3, PRELP, SNAI1, FCRLB, CCDC57, TCP10L, TLX1,
KCND1, APBA1, KCNA10, EPB41L4A, NOL10, MBTPS1, TAS2R13, MPIG6B, RGL4, PRSS22, NOTCH2NLB, SLC26A1, DOCK5, TTC21B, ZBTB6, GRIN2A, FOXD2, SIM1, GRM4, GHRHR, KRT83, HOXC13, COLEC10, FAAP24, GNAT3,
OR10H2, PRMT8, CACNA1B, AMBN, GNG13, KRTAP5-3, CPLANE2, LMTK2, KIF24, OR1A2, SLC66A3, SQOR, RBMS3, ALPK1, ZNF440, CABP5, CHRM5, HES2, OR1A1, BACH2, RCVRN, AQP7, PNMA3, GP9, SLC6A7,
NKX6-1, SVEP1, PCDHB8, CPEB3, USP20, PAX7, CNTN6, QPCTL, TACR2, IKZF2, NMUR1, FOXN1, CRYGB, SIGLEC8, PWP2, TESPA1, CDKL1, ELOA2, ABCC5, HEYL, ST7L, NPY4R2, ONECUT1, MYO16, GJA5,
ACOXL, LRRC3, PRKCG, AVPR1A, MSTN, PDE6A, AMELY, CCDC177, LILRA4, WRNIP1, OPRL1, POU3F3, STAB2, ZNF235, GRIK4, CDKL2, CD72, FFAR3, GAGE1, MAGEC3, KNL1, PSG6, FCN2, PARD6B, NPHP1,
SCN4A, TRPC6, SIX6, CISD1, GCM1, FOXE3, TLR7, SYNPO2, ZNF224, TEX13B, OSBPL7, CCDC82, JPH2, CHRNG, SUV39H1, PHF13, GNRHR, SLITRK2, TSC22D3, DRD1, DNAH2, AANAT, FGF8, PAX1, CRYGA,
GML, OR11A1, TMEM212, VPS50, NEUROG3, H4C7, FAM246A, OMP, ESR2, SLC52A1, PRND, SLC6A5, SLC5A2, G6PC2, TLR3, PRDM5, POLL, CHRNA6, MATN1, OSR2, ARHGEF6, BRS3, EXOC6B, GCGR, MYH13,
HTR7, CCDC69, GJD3, BMP15, GHRH, ZNF343, ADAMTS6, CEP41, TENT2, DLX4, KLRC4, ADH1B, GUCY2F, GUCY1A2, PSG9, STEEP1, TTC22, FOXD3, ZNF428, GJC2, KIF21B, GRWD1, PCNT, FBXW10B, COQ8A,
BACE2, PLEKHF1, NFKBIB, SAMD14, KCNQ4, GAST, IFT22, FRAS1, MAGEB2, AFF2, MAGEB3, KIF5A, RRH, ZNF671, CORT, NANOS2, LGALS13, MORN1, SLC2A4, NTNG2, UNC93B1, PRKG1, HOXA3, IKZF1, ADAM29,
EMC10, PARP11, FAM90A1, KLK15, GRM6, CAMK1G, ROS1, APOBEC3F, RAB40A, TREH, GTPBP10, CARD14, TBX5, ZNF362, CPNE6, EPHX3, GPR173, MTNR1A, ATP1A3, PPIL6, RXFP3, AMH, DIPK2B, CETP, BLK,
IKZF4, TMEM109, FGF6, IRS4, RBP3, MS4A2, COL11A2, VPS28, FGF17, ARL4D, LINC02210-CRHR1, GNAT2, UCP1, POU2F2, GPR25, CASP2, MAGEB4, KCNA4, EPHB1, TFDP3, RDH5, IL21, KIAA1614, ST3GAL5, ADGRF1,
TAAR2, ZNF507, KSR1, TRHR, FGD2, SSTR5, EMX1, FBXO41, INHBC, CARMIL1, KCNMB4, HYAL4, HTR1B, WNT16, PLCG2, PCDHB1, KLRC1, PAPOLB, DEF6, TAS2R8, QSER1, HSPB3, ERO1B, KLHL1, JPH3,
PHEX, ZNF215, CCDC85B, PAQR5, SATB1, ACADS, SPTLC2, GPER1, CYSLTR1, HTR3B, CFAP46, FOXB1, JAK3, PRRG3, NFKB2, NR1I3, EDA2R, MAP3K10, DNM1, CSNK1G1, ADAMTSL4, FAM53B, STMN1, CNOT4, HERC6,
PRDM11, DNAAF8, BRME1, SLC1A6, GLI2, NUCB2, NEU2, OR2B6, SLC8B1, MZB1, DOC2B, OR3A2, PLCB2, GHSR, FUT2, MEF2C, PTK2B, TBXA2R, LRRTM2, PRSS53, SGCA, DCAF4, NFKBIE, ADGRE5, KLRC3,
RAVER2, GPR21, PPIAL4H, RAPGEF1, SCN1B, PILRB, SNTG2, PBOV1, TEF, GPX5, A4GNT, CLDN17, MBTD1, TAS2R3, TMPRSS5, EFNA2, GPR68, ADRB2, NHLH1, TUBA8, PAX9, ICAM5, TULP1, ZNF639, ETV3,
IL17B, CD101, VWA7, FGF16, HCN4, ADRA2B, UCN, GABRQ, OAS2, TAF6L, ANKFY1, LINC02854, HTR5A, OMD, POMT2, ARHGAP15, SLC2A11, MKRN3, NTN1, HERC3, LGALS12, CHRNB2, ZNF75D, SLC13A4, SGPP2,
PIH1D1, CDON, PSG11, ZAP70, KCNIP2, MMP2, FBLN2, ZNF839, PAX8, CETN1, NGB, CTF1, CNMD, GJA9, KRT3, NAA11, CLEC4M, PTGIR, TP73, CPLX3, TPSD1, AP4E1, SLC16A8, OR7C1, GALNT14,
UST, SPMAP2, PRX, TRPM2, CHD6, KCTD17, APOL3, VAX2, BTK, TCF15, KIAA0513, LBX1, TBX6, MTMR7, PCDHA10, GNAI1, KCNJ9, USP53, INPP5J, DEFB126, PTGER1, KCNE2, ADAMTS20, SLC19A3, HFE,
RFX1, FOXP3, DOT1L, GNB3, SEMA7A, LPAR4, SAP25, LTC4S, P2RX6, MROH9, CEP152, PPARG, CCKAR, KISS1, MTA2, TMSB4Y, CD200R1, BUB1B-PAK6, CRHBP, PITX3, PACC1, CDKL5, EZH2, MAP1LC3C, NRDE2,
KCNH4, SLC6A11, CHRND, LAX1, EXOG, NPPA, FETUB, HSD3B2, ALX4, NTSR2, MAMLD1, XCR1, LHX5, SLC35C1, ELAC1, DRD4, MLLT1, ZFP91, ANKS1B, MMP23B, KCNQ2, OPRD1, OVOL3, LHB, PAPPA,
FEZ2, CYP11A1, NHERF2, ADAM30, PLCL2, AQP6, H2BC11, SSTR3, DOCK10, OR10C1, MAP3K19, PLA2G2F, CRYBB3, APOL5, FN3K, NEUROD1, MPL, ZPBP, GLRA1, PHKG1, SDK2, GALNT8, DCX, SLC35A3, GALR1,
PSG2, SLC9A3, VPS53, SPATA31A3, SSTR4, ARL15, AVPR2, POU3F4, PRAMEF13, ATF7IP2, NYX, GABRD, SEC31B, LIMD2, PGP, TAS2R9, NGFR, MYOD1, HCLS1, DGKE, ARHGAP4, RPE65, NOX3, H2BC21, MMP27,
GBA3, PTPRN, DYRK1B, HROB, ABCC9, PGM5, SNCG, AGAP2, MTAP, HAND2, H2BC15, HLA-DOB, ULBP1, OVOL1, TANC2, EZH1, BTN3A2, FAAP20, CFAP410, GABRR1, OXCT1, GBX2, CCN4, BCAN, PPIL2,
SOX2, NTRK1, ZNF506, SCIN, POM121, MPPED1, EDDM3B, ZFR2, AOC2, CALCR, RELB, S1PR5, LOC102724023, CAPN1, PHC3, ADRA1A, KCNJ5, ATXN3L, ADAMTSL2, THRB, BRF1, EXD3, ROM1, NOVA2, NRXN1,
CLDN9, CHST5, PRR15L, ARL17B, VN1R1, LMAN1L, OR2H1, HUNK, FSCN2, EXTL1, HOXC8, CHRM4, CNGB3, GJA3, GLP1R, CBARP, LIPE, OR2W1, CD79B, STMN3, CDH20, ADAM21, POU1F1, OR10J1, PHF8,
POMC, RNASE12, ABCC8, HOXA6, CA7, EVX1, TAOK1, PLEKHH3, CCR3, PRKAG2, FRS2, SCRT1, WDR55, AXL, SCN10A, KIF26B, SPIN2A, H6PD, DMRT1, SEC14L3, AMN, AMHR2, GNRH1, TAS2R4, MEPE,
SYCP1, CLIP3, SSX3, COLQ, SRPK3, TUT1, CRYBA1, ENTHD1, CTAG2, CACNA1S, MC3R, GSTA3, ALPG, NDUFAF5, PDCD1, CNTN2, TET3, EAPP, GRIA4, TGFB3, H1-1, XYLT1, KLF15, PRDM9, DTNB,
LGI2, PRAMEF10, OTOR, KDM4D, RECQL5, IL18, GFRA2, ARMCX4, PLSCR2, STK10, ASB4, ZBTB40, GRIN2D, PLA2R1, STAT2, HLCS, MATN4, ATAD5, SH3PXD2A, FOXO4, RASA4B, IFNA10, GJB5, PACSIN1, LBHD1,
PRSS23, MCOLN1, HOXC5, ADH7, ZNF493, TLE6, VHL, LOC124903372, MLNR, GIPR, ZNF276, NKX2-8, ST8SIA5, MTRF1L, BIRC3, CASK, CBR3, POU4F3, CBL, TNP2, PFKFB1, MBNL1, IFNW1, SLC30A3, CD160,
FOXI1, ASIC4, IL36A, ETV1, MAP3K9, IKBKB, OR2F2, GNAT1, ZBP1, MSH4, CSPG4, S100G, ZNF221, S100A5, AIRE, EVC, BTRC, MEGF6, SPIDR, TEX12, NPFF, S1PR2, CYP21A2, ZBTB7C, NCR1,
ADORA3, LOC107985101, PRKACG, NKX2-5, CYP11B1, EFR3B, PLD2, SH2D3C, ZIC4, BCO1, SLC34A1, ITIH4, OLIG2, BMP8B, DAGLA, CD48, NR6A1, ZNF778, DENND1C, CHMP6, FGF22, VAMP1, PPEF2, MAFK, TDRD12,
BAIAP3, GLRA2, IFIT3, KCNK2, N4BP3, PKD2L2, HOXB8, UCP3, GSDMD, SLC9A2, GPRIN1, SYP, PSG5, GPR162, ASIC1, PRKN, MMP24, MOCS1, CABP2, EBF2, RUNX1, COL14A1, PSMB9, NLRP1, KLHL29,
TMEM223, GABRB2, ATP1B4, DCAF1, GPT, TRPC7, CD1D, RBMS2, KLK13, GRK1, KIT, BAHCC1, ADAM11, HOXD12, ASIC3, NID2, ADRB1, TRIM49B, OR7E24, VPS9D1, PCDHGA9, ZBTB48, C1QTNF3, OR7A10, OR7C2,
GNGT2, GNRH2, MMRN2, SH3TC2, TIMELESS, CALCRL, SCN11A, KLC3, CCDC87, ADCY10, EDA, ARR3, SLC5A7, PRAMEF12, SLC13A2, NPFFR1, PLEKHG6, NMU, CFAP74, PLCB3, GABRR2, YIF1B, IL22, A4GALT, OR2S2,
INSRR, P4HA2, ZNF446, BMP3, ARK2N, CYP2C19, CEND1, FSHR, ITFG2, TMPRSS15, HTR6, OR1G1, POLM, GFM1, ANKRD40CL, RASAL1, SLC25A28, ATP8B4, CYP2A7, CYP2E1, SLC28A3, EGR4, ODAD2, PRKX, PIWIL2,
GUCA2B, MMP25, CYP2C8, ARL4C, CEP135, CST2, ATPAF2, CAPN11, H2BC6, EGFL8, MIMS2, FLT3LG, CHRFAM7A, PHKG2, SHH, RDH16, LOC100996750, PDE6H, ADAMTS7, PRLR, PRDM12, ADRB3, CBR1, NCKAP1L, E2F2

Decreased expression (860):
IARS2, NGRN, ZMIZ1, VAT1, TRAPPC6A, FHL2, SKIC2, PROS1, CMC2, PSMD10, GALE, CDPF1, PCK2, DNM1L, COG2, PSRC1, KEAP1, POLR2I, TOMM34, CNDP2, ACOT9, DECR1, SPAG7, PRCP, RBM15B,
ILK, ARFIP2, PECR, ABCF3, SNX6, PCBD1, CDC20, ANXA7, BCKDK, LOC112694756, SLC5A6, MRPS16, LRPAP1, INTS3, GTPBP8, BAMBI, ABCB6, DYNC1I2, PLOD3, MRPL17, TSPAN4, TXLNA, PGAM4, FBXO7, IER3,
TM9SF2, RUVBL1, MVP, STAMBP, TRAK2, C2CD5, STUB1, RPN1, ICAM3, TBPL1, PEG10, CCNB1, CASC3, ETFB, GDF15, B4GAT1, PPP2R3C, HMGA2, NUP93, PSMB10, TRIB3, PIK3R4, POLE2, SLC35F2, LAMTOR3,
CTSL, CASP7, CETN3, HSPB1, ENOPH1, CYB5R3, CLTC, PUF60, COG4, IDH1, DUSP14, LGALS1, NIT1, CASP3, CCDC86, INPP1, RNF167, TM9SF3, BDH1, ARID5B, ATP6V0C, AAMP, FASTKD5, LSM6, ITGAE,
PEBP1, TIMM9, CGRRF1, IST1, SERPINE1, HSD17B11, SEC61A1, HAT1, SLC7A5, RPP38, HERPUD1, ATP1B1, TSPAN6, ICE1, DUSP6, COX17, STK25, FARP1, KIF4A, UGDH, RAB7A, TP53BP2, NFKBIA, MGAT4B, TLCD3A,
GTF2E1, PCYT2, MRPL15, AKR7A2, SLC67A1, TIMM17B, LDHD, CEBPA, HNRNPH2, HMG20B, SMG8, AGMAT, ACSL3, PLK1, DYNLT3, YKT6, MSMO1, MAPK13, ABCE1, GNG5, SLC25A32, ANKRD10, NFIL3, MYL9, NCKAP1,
MNAT1, DNAJC15, PSMD3, EXOSC8, PIR, AK4, MKNK1, PYCR1, TFDP1, NDUFS1, UBE2M, RSU1, PYGL, SLC25A1, VDAC1, CHMP4B, CD320, BLCAP, TMEM208, SLC25A13, ATP1A4, JUN, LASP1, ANXA5, EIF4EBP1,
MAPK6, STAU1, TSKU, UQCRC1, PEPD, PIPOX, TBC1D16, MRPL23, GTF2IRD1, ZFYVE16, NQO1, SDC2, MRPL19, TUBG1, TCFL5, WDR1, ATIC, TFG, NCK2, DEK, MRPL12, MRPS7, HSPA5, GATB, CENPE,
MTRR, SCAND1, SOBP, BCS1L, WDR82, GOLPH3, MANSC1, MTX2, POMP, NUP62, CIAO2B, P4HA1, COPG1, PAK1IP1, AZGP1, DENND5A, ANAPC10, ECHS1, HIF1A, LYPLA1, IBTK, GSK3B, POGK, ABT1, DDIT4,
MITF, LYZ, CUL4A, SYNGR2, LOC124907782, PFDN2, NDUFB4, SLC61A1, PSMF1, GAMT, SSB, VOPP1, ENTPD6, GRPEL1, CDKN3, GSTO1, ATMIN, PWP1, CCNB2, GNAS, HGS, CRY1, SDHC, LAMTOR5, MFHAS1,
TUBA4A, ZNF84, CGGBP1, MZT2A, SLC7A11, DDAH2, CCT5, SPAG4, RALY, HMGCS1, COPS8, TOMM6, PCID2, NRIP1, FTH1, RBM42, RRAGA, RFC2, ESF1, TMED9, KIF2C, ELOVL6, CCNA2, SLC35A5, NFE2L2,
H1-0, DNAJB14, CCNH, FADS2, CALM3, NISCH, ACTN1, SNRPC, UBA2, SEC61G, ADGRA3, RAB20, TRIP13, KDELR1, EIF4H, URGCP, MLANA, ACY1, TUBB4B, MYL6B, SYNGAP1, RNASEH2A, TPX2, XRCC5, HADHB,
MED28, AGPS, SDC4, WDR12, EEF1E1, TMEM214, GOLT1B, CAPNS1, RBM6, NEMF, AGPAT1, PRR7, CYP27A1, NDFIP1, CARM1, YTHDF3, TNFRSF21, AARS1, CRELD2, SDCBP, EMC6, HYAL2, LAP3, MTX1, KCTD5,
RALA, CENPA, DTYMK, TRPC4AP, MAIP1, ST6GALNAC2, SMC3, COPB1, CAPZB, ASPSCR1, SARS1, IPO5, GPR143, RPN2, MAD1L1, IPO4, MRPL40, NOP10, ERP29, ELOVL1, NOL7, CRYL1, SMAD5, MYH10, DPYSL2,
PSMB3, TXNDC5, TMEM115, ELAVL1, PCGF2, NAA15, MSRB2, COASY, DYNC1LI2, FAM171A1, NAE1, CKLF-CMTM1, TP53, CDCA3, PNO1, ELOVL2, ACP6, SNX5, TRIB1, TJP2, TSEN34, IL4R, KDM3A, SMPD4, PPM1H,
KANSL1, PLOD1, LYPLA1-TCEA1, G3BP1, CDC16, G6PC3, ATP5MC3, RAB5IF, ARFGEF2, PTPN1, CTSC, THAP4, PLA2G15, TIPIN, RAB5C, NUP54, MAP4K3, AURKA, NDUFS6, PEX11A, MTG1, SLC2A4RG, NOP16, PAIP1, GMPPA,
PLIN2, COX6A1, AGA, EIF3B, MOGAT1, FOXM1, FXN, SLC2A10, MAFF, DONSON, POLR2E, MAPK1IP1L, AHR, MCAT, TNIP1, GOT2, TYR, PMVK, PPP1CA, EIF4E, UBIAD1, TRAPPC4, ROBO1, BNIP3, CST3,
XRCC6, CDC73, ZBTB38, TARS1, NDUFC1, HYOU1, SNRPF, TRAPPC3, IFRD2, DDX10, ALDH7A1, YARS2, SPTSSA, TYRP1, PDF, MTFR1, RYBP, PFDN1, PDLIM1, GLRX2, FAF2, RPL26L1, GGH, TUBB6, BRIX1,
MED24, NNT, RNF187, DLGAP5, SLC66A2, UTP20, TBCB, ACLY, STXBP2, AIMP1, SOX9, HACD2, LAPTM4A, SPRY1, SRRD, NUTF2, PTTG1, PLEKHA5, CNBP, INTS12, TOM1L1, GCC2, IL17RB, ASCC3, MAGOHB,
CAPRIN2, NUP98, SFXN3, FKBP10, MRPS35, INSIG2, NDUFA1, NELFB, PHOSPHO2-KLHL23, VMP1, CDKN1B, DCK, CARS1, CEBPG, GADD45GIP1, RBM7, DMXL1, TIMM8A, NPLOC4, SPRY2, DPH2, CTSH, LAMP2, MLPH, MYH9,
UBE2S, NAP1L4, PMS1, CDCA8, ECM1, SREBF1, IFT81, NDUFA13, ADI1, YIF1A, PDXDC1, RHOBTB1, EIF3CL, NEDD8, ANAPC1, ACP2, TSPO, NDUFB3, TUBA1C, SLC16A3, PPIG, BCAP31, SENP6, LIMS1, COX5B,
SUB1, UGGT2, SUCLG2, MRFAP1L1, TIMP2, AP1AR, ZC2HC1A, SUCLA2, PPP2R1A, HACD1, WASHC3, DFFA, TARBP2, TUBB2B, ZNF217, PIP5K1B, S100A11, ITIH2, CD63, UQCRQ, VAPB, SAE1, CTDNEP1, TEX2, TES,
GET3, SERPINB6, ENO2, ATP5PD, CERK, ARL6IP5, TXNDC9, FLNA, CHSY1, HMGCL, ARHGAP9, TMEM11, MGST2, KPNA3, MPST, CLIP2, ZNF26, TCEAL4, RPL36AL, RETREG3, SH3BGRL3, CD34, ASAP2, MINPP1, SPAG16,
MACF1, STAG2, ACOT8, ARF6, SAMM50, PDZD2, PYCARD, AATF, BCL7B, SF3B4, BZW1, SP3, KIF2A, PACSIN2, KARS1, USP6NL, GLT8D1, GFUS, GAR1, HS2ST1, SOAT2, UQCR10, FAR2, CIB1, PPP1R11,
SLBP, MPC2, UFM1, APH1A, RHOC, GABPB1, TIMM8B, HNRNPC, CORO1C, MARCHF7, ATF6, NCKIPSD, TEAD1, SETD3, P4HB, IGF2R, GUK1, ERLIN2, DYNLRB1, HJURP, MAGI1, MRPS17, LAMP1, TMED10, LYRM4,
MSRB1, SMARCAL1, NCAPG2, TFRC, STOML2, NUP155, NCAPD2, UCHL3, RNPEP, PROM1, ZNF586, SULT1A2, GDPD5, MRPS2, SMYD5, LRRC40, LRIG1, SCARB1, POLR2K, GEMIN2, NME4, NARS1, FNBP1L, DHX16, BRD7,
PIK3C2A, BST2, DDX41, CEBPB, DUS1L, ARL6IP1, B4GALT5, GTF2F2, NR1H2, SCML1, NANS, PHLDA2, ALG5, RAB13, PSMB6, BZW2, MREG, HOOK2, EIF4G1, PTPN12, PNPLA3, ARF1, SDHB, GBE1, TCTN2,
MAGED4B, NDUFA7, ARMCX5, ATRAID, TSPAN14, CAMK2N1, CA9, ARGLU1, PARP2, ACTA2, CHMP2A, RAB27A, MSL1, ISOC2, FLOT1, CD99, TMBIM1, RRAGC, NDUFA10, ARHGEF3, AGBL5, DBI, PSMA1, RAB3GAP1, NPDC1,
STAM, RBX1, NPR2, EMC8, PCTP, ADD3, NDUFA9, DERL2, NIP7, ACP5, PMPCA, THAP12, CHMP2B, CRYZ, RAB1A, UBE3C, MRPL4, SLC3A2, DHRS1, NUDT21, LAS1L, TRIM27, KRT23, RPS27L, MRPS30,
TAGLN2, ATP7B, LSM4, LTF, MFAP1, YRDC, GAA, CHKA, QPRT, SCML2, KIAA0232, GOLGA7, IFT88, URM1, ARCN1, DARS1, ID2, GPX4, STYXL1, GTF3C1, ATOX1, ABLIM1, SUMF2, RAB17, SLC19A2,
ACSL1, TRIM13, NTAN1, HSP90B1, ZNF318, COCH, PSMA3, PCYOX1, FTL, VKORC1, AHCTF1, COA3, AKAP11, SNRPB, GNL3, MAPKAPK5, PSMG1, CTSB, NUDT15, EPHX1, ACOX2, UBL3, AURKB, SRFBP1, TMEM147,
CCDC47, AHSG, TMC6, CHI3L1, NETO2, DDX19A, TRIAP1, NINJ1, ATP6V0B, GSDME, PPP4C, NDUFS2, SLC2A3, RETREG2, IFRD1, TMEM50A, MRPL39, IQGAP1, MZT2B, COX6C, SCCPDH, CSE1L, TPM1, THOC7, U2SURP,
RNF114, TMEM70, ALG11, A1CF, ACOT2, ERAL1, NAV2, NUFIP1, NEK4, AP1G1, ZNF593, RNF40, FAF1, CYP51A1, ARF5, PDSS2, UNC13B, NOL11, VAMP3, SEC31A, RBBP4, HSPA9, DEGS1, ARFGAP3, NSG1,
SLC39A1, SLC35B1, PDIA3, DNAJB1, SLC25A11, CAP1, LOC128125822, ATG9A, MYL12B, DSN1, TRPV2, CENPN, FKBP3, OSBPL9, CTSZ, TUBGCP3, INTS6, TMED2, UBE2N, ELOC, WDR18, ERH, ERI2, MELK, HNRNPK,
OLA1, CBX3, CAPN7, ENSA, MLEC, TAGLN, KIN, DHRS2, POLA1, MTMR14

Set: CRCGN008_HEPG2_24H:L04
methyl methacrylate 4.87 um perturbation at 24 h in HEPG2 (Carcinogenome)
